Set: CRCGN017_MCF10A.TP53.M_24H:C19
Species: Homo sapiens
Database: Harmonizome dataset Carcinogenome Chemical Perturbation Carcinogenicity Signatures
Description: mitoxantrone 10.0 um perturbation at 24 h in MCF10A.TP53.M (Carcinogenome)
Set type: small molecule perturbation
Association: gene-small molecule perturbation associations by differential expression of gene following small molecule perturbation
Measurement: gene expression by L1000 assay

Increased expression (1000):
TRAPPC6A, CCDC71, NFKBIE, WDR7, UBQLN2, TIMP2, EDEM1, GNAI1, ITFG1, EGF, CIAO3, H2BC21, COL11A1, HAO2, ARID5B, FGFR4, SMNDC1, ZNF665, NGRN, SMIM40, ACVR2B, APOBR, ARL4C, MAMLD1, HOXB1,
RAB21, MYL9, UPB1, ANGPTL2, SCN3A, RNF128, GSDMB, JCAD, PTK2B, CLEC5A, DNASE1L2, DFFA, GPR15, ZNF331, BUB1B, TNFRSF11A, SSTR3, PHKG2, GPRC5D, ACVRL1, TERT, UMOD, UGDH, TESK1, VENTX,
SIGLEC9, SEC31B, NHLH1, RPUSD2, CD101, GPR176, ZNG1A, ARHGEF9, PRSS16, ZKSCAN3, CES3, TBXA2R, OR3A3, AP1G1, ZIM3, MOCS1, SEMA6B, SPATA7, HSF4, PTPN7, CCRL2, TRIM45, PTGS1, TREML2, RORC,
ARHGEF2, ZBTB22, PPFIA2, RGCC, DGKI, HHLA1, GPER1, SPIN2A, NFATC4, NXPH4, VIPR1, ADAM11, PPOX, KRT83, GLT8D2, IFT22, IGFBP3, NOPCHAP1, DAO, ZNF415, ZKSCAN4, PRSS22, FOS, TXNL4B, COMP,
ICAM5, GRB7, NOX1, NDST3, ARHGAP33, PILRA, SLC34A1, ELMO3, DNAH2, CHST4, GADD45B, OSGEP, BZW2, CLDN8, IGFBP5, SLC4A5, SLC6A12, GDAP2, ROBO3, CDK3, SLC7A7, H2AC6, ANO2, ABCF1, IQSEC2,
ZNF304, PLAAT2, CPSF4, GAL3ST4, CIRSR, PAFAH2, PEX6, NPFFR1, ST3GAL5, G6PC2, KNG1, EMX1, CA7, RCBTB2, GUCA2B, KCNJ1, PDE1B, CD86, HLX, FUT1, C8G, CADM1, EPHB6, RAB43, H1-2,
CLDN14, TRAPPC14, SHC3, HBB, SLC6A13, FBXL12, CELF3, KLK1, LINC02210-CRHR1, RNF44, TAF1C, AIFM2, BRME1, PID1, TIMM50, ZG16, RTL8A, PRAMEF10, PALM, RUSC2, CCNP, CALHM2, APBB3, MUC2, STON1,
FOXH1, VAC14, GALR3, DKK3, ADAM9, ZNF589, SLC5A2, PROZ, TNFRSF13B, CHI3L1, CRIPTO3, ZNF701, ARMCX5-GPRASP2, GP9, RAB3B, NCF2, RASAL1, SEMA7A, CYBB, NXPH3, MAN2C1, EHMT2, PMFBP1, ATP6V1B1, ADA2,
PAOX, NTNG2, SLC28A3, GRIN2A, SOX18, RRS1, ZNF710, PLA2G4A, PODNL1, ARHGEF15, KDM6B, CYP26A1, FRY, KCNJ5, DOC2B, CDX1, CYB5R5, TREM2, ELL, HSD17B6, SLC27A3, PRTN3, MYO1F, RAP1GAP, TEK,
ADAT1, PRDM12, FGF21, CXCR4, RNF122, ACAD10, MPPED1, TGFB3, CALCOCO1, MUC3B, TMEM143, CNNM2, WDR91, ZNF93, CSDC2, KLHDC8A, H2BC12, GNB3, ICAM1, PLA2G7, HPX, RAPGEF3, CLCN2, VAV1, H2BC5,
MED9, CHRNG, IL25, NEO1, SAP25, MSR1, UBTD1, SLC11A1, FHIT, NUP62CL, IFFO1, ZNF154, PIK3R5, H2BC9, NR5A1, TRPV5, WRNIP1, CASP10, ITIH1, TRIM66, GPRIN2, MSRA, EPN2, ZNF586, EPS8L1,
ZNF816, HSD11B2, CFAP69, DBF4B, SYNPO, USB1, ELMO1, ANKH, LOC107987479, ZNF671, ENTREP2, AQP2, ID4, IKBKB, GATAD1, MS4A12, PPIL6, PRSS50, ADM2, ANGPTL3, TNFRSF10D, PIK3IP1, CCL2, KDM5C, EGLN3,
MMRN2, FGFR2, PAF1, CCL7, PDIA2, NOTCH1, FGF5, RNF2, SLC22A14, OR10H3, TBX6, PLG, SSBP2, ZNF467, TRIB1, TLN2, SLC15A3, DCUN1D4, ZKSCAN1, CHST5, SEC14L4, GUCA2A, AMN, CDHR5, TRIM15,
PHF1, SLC6A5, GPR137B, ZNF559-ZNF177, ADRA2B, IMPG2, AKAP3, IKBKE, TEX11, ZFPM2, ABCC10, WLS, ZNF197, CDH11, IRF9, LRIG2, LRFN3, KRT32, FKBP6, PLAU, PROP1, CCDC87, TAF5, GPR45, IFNW1,
SLC22A6, KIF26B, GPR63, PMAIP1, SPON1, ARMCX4, RSBN1, SLC1A6, ZNF821, STARD5, JADE3, ERBB4, STK10, FICD, SLC49A3, MC1R, SOX2, FKBPL, ZNF550, CRMP1, DIPK2B, TSPAN12, PDGFRB, KRT85, GFOD2,
ZFTA, DMTF1, TRIM13, SULF1, DUSP14, SCNN1D, POLH, SIK2, SH3BP5, KIR3DL3, GHR, ZBTB3, FCGBP, CRYZL1, B3GAT1, ATOH1, ITIH4, GRAMD1C, OR10J1, NHERF4, ISOC1, ADAP2, PRKCE, CLDN17, NHERF2,
RNF186, ACSM2A, BMP4, TFDP2, PCDHB1, NIPAL2, EPHA3, DENND2D, SIGLEC6, KDM8, CAMK1D, CACNA1H, AQP7, GNAT2, CUL9, RASL11B, CASP1, IL10RB, SCIN, DNAI4, STAU2, DPF1, SLC22A13, PELI1, PIP5K1C,
CCL1, LRRK1, CEBPE, EFR3B, NFE2L2, CDKL3, TKTL1, PTGIR, TDRD12, FCGR2B, HBP1, LAIR1, SPMAP2, SLC12A9, IFT70A, ZNF215, GNRH2, TAS2R3, KIAA1614, ANGPT2, IRF1, LOC102725023, KIR3DL1, GNAT1, UBE2L6,
DKKL1, ABCA1, FSD1, SNX13, INHBC, HAO1, BEST2, ADCYAP1, ENTPD5, CCL3L3, DRD2, ABL2, EIF2B4, FRS2, NXPE4, RSPH6A, SLC27A6, RFPL3, DCC, BCL9, NRXN2, TSNAXIP1, CSF1, NEU3, MAGI2,
ZNF180, CCNH, IL15RA, NHLH2, HOOK3, MAPK8IP2, ST7L, MMP9, PDE9A, ALX4, UNC13A, NAT8, C3AR1, PCDH12, ADAMTS12, ADGRL4, ZNF14, WNT3, AIPL1, PHAF1, ACR, OR2C1, IL13RA1, PCDHGB5, ZNF75D,
LYZL6, CRYBA4, RBM41, RAI2, IVNS1ABP, SLC12A3, COL8A2, TRHDE, CDIP1, GAN, RGL2, CYP2A13, GJA8, TMEM223, VAV3, MOB3B, STEEP1, ZC4H2, ISYNA1, ESM1, CPLX3, CCDC9, LUZP4, YIPF3, FLT1,
FTCD, MRNIP, EVI2A, CRLF2, MMP1, TMEM158, KCNA1, KIR2DL4, SLC39A2, NTSR1, SUPV3L1, CARD14, CERT1, SSTR4, PDE6A, AQP8, TAF1, CROT, EPHB1, KATNIP, CA4, TBC1D17, YIPF4, TMPRSS6, SLC7A4,
EFNB3, SOCS2, SORCS3, VTN, OPN1MW3, GREM1, PLA2G15, ST3GAL2, PROX1, SLC5A3, CDH22, OR12D2, BDKRB1, PPP2R5E, PCDHGA9, KIR2DS2, FAABTP, ZNF175, HMX1, EPN3, ZSCAN26, TCIRG1, KIR2DS4, WNT6, STK38,
CAB39L, SHB, TRHR, FPGT, CDK5RAP3, MYCL, E2F4, ZNF79, APOL5, H2BC4, TIE1, PARM1, CSPP1, SERINC5, KCNE2, PRLH, ZFTRAF1, CELSR2, GRIK4, CYP2J2, FAM90A1, CBX7, RALYL, SAMD4B, CRYGA,
ANKRD46, RNF25, CREB1, FGR, P2RX4, FPR3, ALDOB, STX4, GCC1, CDX2, ARHGEF38, RING1, ITGA1, AGRP, KCNAB1, TET3, ZNF500, CLCNKB, AQR, ADAMTS13, RECK, ZNF74, MTMR10, SNED1, EPS8L3,
FAM246A, MMP19, CCL15, PCDHGA11, RFX1, KCTD20, SLC1A4, SLC26A6, MXI1, ZNF623, SALL2, CIBAR1, BMP7, CCR9, VPS52, PITX3, AVPR1B, AMPD2, CREBL2, ITGB1BP2, PLA2G6, DMWD, LRRN2, RDH16, CYP39A1,
EMC10, POU2F3, KCNJ2, ZNF350, FGF18, ZNF232, MXRA5, TNFRSF11B, LINC02854, LY6G6C, SARM1, ZNF839, AOC2, ZNF235, KCNJ14, ZIM2, TEX13B, TCP10L, INSL5, DPYS, INO80D, LY96, ZBTB39, WDR46, ETV2,
DAB2, ANGPTL8, PDE5A, EMILIN2, TJAP1, ZNF250, MIMS2, PLCH2, FLOT1, FZD7, MMACHC, ZFR2, HNRNPC, CRABP2, GALNT8, TNFSF18, UNC5B, A4GNT, FAN1, CFHR2, ARPIN-AP3S2, SH2D3A, PKDREJ, TRAM2, LGI2,
GSTM2, POLM, TPO, SLC6A1, FGF23, FOXE1, BMP8A, CA8, GK2, GPC5, MAD2L1BP, PTCD2, DRP2, CAPN9, PTGDR2, BMP10, ZNF136, OVOL3, EPHX2, H2AC7, MTERF4, UEVLD, LRRC32, DAGLA, ZNF444,
SPI1, RIPK1, ADGRG3, COLEC10, ACSM3, SLC22A17, AZGP1, PRDM1, CCDC106, DOCK4, PDK2, ITGA8, LRRC19, WASHC5, SEMA5A, INSRR, NOTCH3, MBTPS1, TMEM59L, L3MBTL1, MCHR1, SLC22A2, COQ8B, GARRE1, ONECUT1,
WNT11, ACOT13, ZNF667, SIRPA, MRPS18A, IL36R, OR12D3, DENND4A, ZFP2, RIN3, MZB1, SMG9, TAS2R1, CD93, HROB, AOC1, FGF16, GPR3, AMH, SLC19A3, KCNA10, RARG, TRIM36, TFAP2C, PLA2G4B,
ADAMTS2, IL23A, REC8, CST5, DOT1L, KCNIP2, AFM, RFNG, WNT2B, TRANK1, ATP6V0D1, OMD, DEFA4, TBC1D31, GPRIN1, CYP2E1, MYCT1, GTF2B, GC, CCL24, BRSK2, COLQ, CLEC10A, IRGQ, UBASH3A,
CYP4A11, PTGER1, HCN4, CACNG4, TRIM62, RTP4, SLC48A1, IFNAR1, GNGT2, HABP2, TMEM35A, ATF3, FLNC, ALK, UCMA, VPS16, FUT5, VNN1, GNG13, CHRM2, GUSB, GRPR, ZC2HC1A, NECAB2, KDR,
CUBN, TTLL3, TPSG1, AVPR2, PIGL, FBP1, NDOR1, HEPH, ACTL8, DOP1B, SLC2A11, LFNG, OLFML2A, CACNA1C, PRKCI, FOLR3, TNFSF8, GRM6, VWA7, EPB41L5, NEUROG3, GPR6, CEACAM4, TAS2R7, FST,
HR, KLK15, PAGE1, PSMC3, ADORA2A, CERK, MAPK4, INA, HSD17B8, CRYBB1, PLPPR4, DOK5, LRRC15, WNT5B, AMT, ZNF814, PPP1R14D, SLC22A8, SRD5A2, ADAM20, NPHS2, CYP2C19, NID2, WNT4, EFCAB6,
PGAP1, ETV7, LHX3, NR6A1, FCRLB, PCCB, WNT1, TRMT1L, FETUB, TBX5, CAMK2N1, PSG11, MAPK7, PAX8, PCDHGA1, TENT4A, FFAR3, VPS33A, BACH2, DCX, SLC24A4, ADTRP, TFAP2A, GOLGA1, P2RY4,
KAT2A, RIC3, FAM174B, BNC2, NXF3, PAX1, NUAK2, HOXD1, FAT1, ZNF257, ARRB2, GBA3, TERF2, XRCC2, FYN, MMP2, ZNF606, IL12RB1, ASXL3, CXADR, GATM, CRELD1, ZNF135, NR1I3, BTG4,
DPP4, PTPRB, PRKACG, SEMA6A, CNNM4, TRPM6, PSME3IP1, KITLG, PCDHA9, CD177, TREH, ENTPD1, GPATCH2L, ROBO1, TSHZ2, GPR162, MEIS2, KLHL25, TP73, PSORS1C1, PLEKHO2, TAF5L, OLR1, SEZ6L, ADORA1,
ZNF682, SLC6A7, PRDM14, ARHGEF18, MASP1, GLI1, SLC25A14, EPAS1, A1CF, CLDN6, CUL7, PRDM13, PLEKHH3, KLHL1, CA6, RLN2, CLCA4, PAX3, SLC9A7, GJA3, MAPK11, TSHR, RUNX1T1, KLF15, AP3S2,
VAMP1, KLC3, FBXO42, LOC102723996, FSHR, IFT27, TAB1, SCAI, SEL1L, SREK1IP1, XDH, NPRL2, GSTM4, H2BC17, PTPRD, ITIH2, GNL1, LRCH1, ANKRD37, GABRA4, CCR1, RMDN3, ADGRD2, HTR1E, CETN1

Decreased expression (1000):
CRTAP, DCK, PSMG1, MRPL12, MTHFD2, HDAC2, PMM2, KRT14, UQCR10, CD81, ANXA7, PYGL, CDC20, PFN1, KIF14, TIMM9, ASCC3, LBR, SLC25A46, AKT1, CLTC, CDK4, MSMO1, ARFIP2, STUB1,
KIF20A, ANXA2, INTS3, HOXA5, LDHB, PAFAH1B3, STMN1, C2CD5, UBE3C, CCNA2, PLK1, PUF60, DLGAP5, ACTG1, EPRS1, ODAM, DDIT4, TUBA1C, POLR3K, GALE, CDK2AP1, PTK2, MYC, RPS27A, TACC3,
C1QBP, NDUFB1, FDFT1, SLIRP, BLVRA, SRSF2, PEBP1, ATP5F1E, PCBD1, SEC61A1, PMF1-BGLAP, UBB, TOP2A, MNAT1, NME4, LYPLA1, TMEM258, TUBA4A, HMGCS1, SEPTIN9, IBTK, PPP2R2A, SNRNP25, TUBA1B, MRPS16,
PPP1CA, CDC25B, GNAS, POLE2, TXNDC9, HSPA8, ADRB2, DEPDC1, RPL21, MXRA7, CASC3, TFB1M, NLRP2B, AMDHD2, JTB, ANXA3, PARP1, SCYL3, RPS26, COQ2, ANP32B, ORMDL2, PHF11, RPL19, IDI1,
S100A2, NPC2, PPP4R1, RPL9, CLPX, GTPBP8, DCPS, COX17, GLOD4, PGM1, SDHB, NNT, PRDX1, POTEF, RPS15A, JPT1, CALM2, UBC, TOP2B, ZBTB35, MRPS7, SRSF3, KTN1, ERH, RPS27,
JMJD6, PCNA, ANP32E, FKBP3, RPN2, FABP5, SERPINB6, BAG3, NPR2, ALDH9A1, HOXA10, SUV39H1, PPA2, BUD23, ADI1, MPZL1, CDK7, TATDN2, SRRD, NPLOC4, PTMA, DENR, PSMD8, TPX2, MRPS2,
CSE1L, RPS13, PITPNB, ADSL, RPS10, COTL1, CAPNS1, CDCA4, COPZ1, UQCRQ, IMPA2, GCNT1, CNIH1, BCL7B, FPGS, GRSF1, EZH2, SLC39A4, RAN, RPL35, RWDD1, UTP20, EDF1, UBE2S, AURKA,
XPO1, VTA1, GYG1, MRPS33, CTPS1, ATP13A2, CHEK2, RPL22, XPNPEP1, AXIN1, BIRC5, CCNB2, RPS3A, CST3, SLC25A3, INPP4B, NME1, EBNA1BP2, RABAC1, NUSAP1, WDR1, DAZAP1, RPLP0, RPL32, RPL36AL,
ACOT9, TAC4, NUP85, RPS19, PABPC1, CDK1, RPL30, SIAH2, FSTL3, POMP, TGFBI, ABCE1, MRPL58, BST2, MRPL23, PTGES3, TCERG1, TTK, AP2M1, DUS1L, GTF2A2, GLB1, TMED3, XPO6, PPIA,
RPS4X, NFKBIA, RPL27, RPL12, IARS2, CAP1, PFKP, TPT1, ATF4, BCLAF1, RPS23, RPL36, RPA3, MCUR1, RPS7, SRP72, SNUPN, GYS1, DYNLL1, RPS8, TWF2, TRAPPC3, RPL27A, DKK1, ARL6IP1,
POLR2F, LDHD, G6PC3, HSP90AA1, CNOT7, COX7A2, HMGB1, IARS1, HMMR, CTSW, RPS15, REXO2, CSK, PCMT1, NHP2, RNF220, DHCR7, RPL7, GTF2E2, RPL41, NME2, SNX3, MCRS1, OLA1, PTGES,
SEC61G, RPL6, EEF1A1, KDM1A, SEC16A, CDKN3, SELENOF, PRPS2, GPS1, RPL23A, GET1, MIA, WSB2, ZWILCH, MCM3, U2SURP, EIF4B, RPN1, NDUFB2, FASTKD3, AFG3L2, EIF3B, COX6B1, JADE1, SNAPC1,
NPM1, POLR2G, RPS18, CDC123, LGALS3BP, RPL7A, MRPL3, PSMB1, TIMM13, USP14, MTX1, TUBA1A, PES1, NEDD8, POLR2I, DDX5, NIT2, RBM3, UAP1, HINT1, HNRNPDL, PSMA4, SNRPF, MAD2L1, ELOVL6,
RPS17, SNRPG, OAT, SPG21, LDHA, SACM1L, SNRPD2, SEC23IP, HARS1, RTRAF, GRWD1, CHMP4B, CCL19, B4GAT1, COPB1, SACS, SET, SYNE2, PHB2, TBP, SEC13, SNX24, RPS2, VRK1, YARS1,
CAPZB, GOT2, ANAPC5, RPL11, YWHAB, PRCP, ACTR10, FLNB, RPS25, SLC35H1, NSMF, RSRC1, NPM3, CHST11, TIMM17B, NIPSNAP2, ABCF3, ARL6IP5, DNM1L, SKP1, CDCA3, ATP5PO, SSNA1, POLR3D, C1GALT1,
SRMS, PSMB8, CISD1, KIF2C, RRAGA, TRIM16, MGST2, TFB2M, PITRM1, PXMP2, TMSB4X, MLST8, COASY, GSTP1, MKRN2, ASPSCR1, GMDS, PHYH, INSIG1, GPATCH8, OXSM, ARL6IP4, LTBR, NEK7, RBBP7,
GMPPA, HNRNPA2B1, PROCR, JPT2, SEL1L3, DDX46, PRKCZ, RACGAP1, TRIAP1, SAMM50, INTS12, CLOCK, HAPSTR1, RUVBL1, SLC19A2, LSM4, ATP5MJ, LSM7, INPP1, PPARG, CCT3, CHPT1, TRIP13, NDUFB11, PPP1R14B,
PSMB4, ESD, RPS24, ZNF106, RPL39, PSMA3, PARN, CCT7, IFITM3, TDG, MRPS35, IFITM2, CCT4, MICALL1, CHCHD3, CSTA, DDX39A, CASP3, LGALS1, CSTF3, FIS1, CKS2, TUFM, SIX1, ATP5ME,
CMC2, RPL4, CHCHD2, STAMBP, TAF15, CD151, ADGRG2, CHMP6, LSM3, TRA2B, COMMD1, MED4, PMPCA, PCYT2, RBBP4, CARM1, GADD45GIP1, COL4A2, RSL24D1, SLC30A9, THOC7, SF3B5, RPS6, NUP43, PPM1H,
POLR2L, CCT6A, RNPS1, RPS29, RPS12, SRFBP1, YIF1A, FAM216A, RPL18A, STOM, FBXO7, NELFB, TRAPPC4, TARS1, DCTD, MRPL33, IMPDH2, SH3D19, RPLP1, RTCB, VAPA, COX5A, ENDOG, ATP5PD, LRRC59,
CCNI, LPGAT1, PA2G4, IPO5, TRPC4AP, CDC42SE1, SNRPB, BHLHE40, PRMT1, ZDHHC18, UBE2NL, TMEM165, MTO1, ZDHHC24, ENOPH1, SCAF8, ANKRD17, KLF2, DSN1, SLC22A5, CENPU, UBP1, MTDH, SELL, MICU2,
TMEM126B, XPOT, KRT10, GPX3, ANKRD10, DCTN3, COMMD8, IGFBP7, DHTKD1, YTHDF3, KDELR2, TGFBR2, CAPZA2, SF3A1, SORBS3, MCM10, HSD17B7, TBC1D16, PPP1CC, UBAP1, PSMB3, PIK3R1, TSPAN14, RPS6KA1, MRPL42,
EXOSC8, TRIM28, ATP5IF1, MAGED1, RAB5IF, MYL12B, SRPRB, BLCAP, SMIM10L1, RPAP3, SLC41A3, RPS21, EXOSC9, COA3, MAP3K4, FBXL4, TNIP1, ADH5, RPP30, HDAC1, ASF1B, USP13, CMPK1, PSME1, SPATS2,
GTF3A, LARP4, PRMT3, RPL38, TOMM6, PIP4K2A, PABPC3, ZNF185, CS, NUDT18, LARP1, NIPSNAP1, EMID1, COXFA4, ITGAE, METTL9, PTGDS, RPL37, SPINK2, UGCG, VPS4A, MRPL9, TRMT112, CCDC59, KRT18,
TSNAX, TFG, TM9SF2, APOO, MAPKAPK3, FLOT2, TMA7, H2AZ1, SRSF9, FSTL1, MUC7, TRMT11, OAZ1, PITX1, KRT81, CLTA, RAD23B, NDUFS8, BOLA2B, SLC25A11, EIF1, EIF6, KDSR, PLIN3, CDK6,
RPL18, ZBTB24, ZNF593, HSPE1, RPL13A, DNAJC9, CBX3, RUVBL2, DDX54, GTF2H5, SMARCD2, SLC6A15, HNRNPK, YTHDF2, HSDL2, PSMD14, BUB3, UBE2M, SEC23A, TIPIN, IDH3A, TUBB4B, SCARB1, PARP4, ADIPOR2,
TSPAN13, NUTF2, PDCD10, SNRPE, RPL14, SYPL1, SERBP1, LYRM2, GOLPH3, CAPN7, NACA, COQ3, AP2S1, GAA, VPS35, CNDP2, RPL34, KRT17, POLA1, TNFRSF10B, RMI1, UPF2, EIF2B1, CKAP2, ANKLE2,
PHGDH, PTPN2, RPS27L, HSD17B12, UBA2, DIMT1, LOC112694756, PPA1, INTS13, CTTN, LRRC20, PPP2R3C, EIF3I, RXYLT1, ATP5PF, SLC25A36, DPH2, KPNA2, ETNK1, SNX17, NDUFA3, NDUFS5, DARS1, RSAD1, RPRD2,
RPL17-C18orf32, UBE2V2, RYR1, POLDIP2, RHOA, KIF5B, FOXM1, HSPD1, PDCD5, COX7C, LMO2, CHSY1, MSRB1, SUB1, LMNB1, FRG1, POLR1A, PCM1, PLAC8, TBCA, AIMP2, TMX1, ECPAS, FAM50A, ZMYM2,
EEF1B2, LOC128966597, RBM14-RBM4, CCL13, SLC25A6, ILK, PRR7, STAT6, GOLGA4, PSMG2, DECR2, HDDC2, UCK2, SLC7A1, DTYMK, SSRP1, EEF2, NECAB3, SMC4, BNIP2, DYNC1H1, SLC22A3, ZNF146, ITGB3BP, UBE2E1,
DLAT, SSR2, ACKR1, GAPDH, SPRR1B, EIF3E, ALDH1A3, DPM2, PRPF39, ANAPC1, MTMR2, FAU, IMPA1, MAP4K4, RBX1, RPS16, CCNG1, KIF23, HAX1, UQCRH, SNX6, CAMLG, ARPC5L, AACS, IGFBP6,
CTSC, NAA15, SNX11, ALG6, TIMM23, RHOB, PTPN20, ARPC3, LAPTM4B, PUS1, ISCA1, CNPY2, PNKP, ITGB1BP1, SERPINB1, NDUFC1, RDH11, LAMC1, HMGN1, BCR, PBK, COX7B, PPID, SPPL2A, AASS,
AP5M1, STK26, MAP3K6, ALDH3A1, CUTC, CNOT9, EPHX3, TUBG1, CENPA, EIF1AY, TMEM147, LSM8, LBHD1, DMAC2L, HELZ, TAF1D, PRDX4, MEMO1, HSPA14, HMGB2, GZMK, G3BP1, RBM10, HACD2, INPP5A,
YBX1, VPREB3, NDUFA13, MED28, RFX5, CCNF, ATP5MG, KIAA0586, S100A10, HOXC6, CTPS2, MAT2A, CH25H, KDM5D, MRGBP, NDUFB6, GTPBP6, CLNS1A, STAT3, MZT2B, TOMM70, DHX29, LIPG, BAZ1A, SOX15,
PTBP1, ECD, MRPL17, MAPK6, LOC128031832, STX1A, SRP54, SLTM, HLA-DRB4, FER, CPAP, CCDC90B, NOL8, GOLGA3, UBL5, GNA12, SIRAL2, SUMF2, PRPF18, PRKDC, MAK16, TBCB, SNX5, ATP6V0C, SUPT16H,
NPY, PTTG1, PEX3, POLA2, DERA, DCBLD2, CCL21, NAP1L4, SPINT2, MPHOSPH10, ENTREP3, PURA, LAMB1, FOXJ3, TDP1, ARMCX6, YME1L1, PRKAG1, RANGRF, SMC5, PHC2, TNFRSF1A, FAM222B, ELAVL1, CENPX,
MCM5, BANF1, SPDL1, GPHRA, HMOX2, PARVB, SLC3A2, GMPPB, PPIG, UQCC1, PSPC1, PSME3, NFIL3, SNRPD3, PSMA6, PSMB7, PAICS, MRPL19, HSD17B10, TTC1, SELENOW, ADAR, PRMT5, AP2B1, SREBF1,
MPC1, YRDC, PIAS3, DNAJB1, SLC52A2, LOC124908558, PLEKHB1, LRBA, AAR2, GPD1L, TIMM8B, TSKU, NRDC, TJP2, PCDHB16, S100A11, LTN1, FEN1, MDH1, BMS1, REV3L, EAPP, DDX10, IL18, DNTTIP2,
UXT, ARGLU1, SPRR1A, UBA52, C1S, CD63, NCOA6, ASB9, PDLIM2, DBF4, INPP5F, USP8, TXN2, RNF103-CHMP3, GAPVD1, MARCHF7, SKIC8, NMU, VPS72, PADI3, XRCC6, CDC6, FAM53C, OXCT1, USO1,
DNAJC10, CENPS-CORT, APPL1, MBIP, MPPE1, CNBP, SBNO1, TSPYL1, SLPI, PRSS2, RPP40, SLC39A1, PRC1, AGTPBP1, S100A3, B2M, ENTR1, RPL3, SATB1, TUBB6, GNG10, LAMTOR2, SEPHS1, SUN2, P2RY2
